Organism: Homo sapiens
Source: Harmonizome dataset Carcinogenome Chemical Perturbation Carcinogenicity Signatures
Set type: small molecule perturbation
Association: gene-small molecule perturbation associations by differential expression of gene following small molecule perturbation
Measurement: gene expression by L1000 assay

Increased expression (19):
P4HTM NUDT9 PNKP HERC6 PPARG INPP4B GSTZ1 PEX11A GPER1 TAC4 EVL ABCF1 GPATCH8 FCHO1 JADE2 NMU FBXO11 PEX6 PGLS

Decreased expression (21):
- GNAS (GNAS complex locus)
- PTPN1 (protein tyrosine phosphatase non-receptor type 1)
- LDHD (lactate dehydrogenase D)
- ITGAE (integrin subunit alpha E)
- CCNB2 (cyclin B2)
- ST6GALNAC2 (ST6 N-acetylgalactosaminide alpha-2,6-sialyltransferase 2)
- MAP7 (microtubule associated protein 7)
- EIF5 (eukaryotic translation initiation factor 5)
- PRPF4 (pre-mRNA splicing tri-snRNP complex factor PRPF4)
- GRN (granulin precursor)
- SLC7A5 (solute carrier family 7 member 5)
- IPO13 (importin 13)
- TLCD3A (TLC domain containing 3A)
- HLA-DMA (major histocompatibility complex, class II, DM alpha)
- NGRN (neugrin, neurite outgrowth associated)
- SOD3 (superoxide dismutase 3)
- SCYL2 (SCY1 like pseudokinase 2)
- RNF167 (ring finger protein 167)
- LOC124907782 (dual specificity protein phosphatase 22)
- TNS4 (tensin 4)
- POU2AF1 (POU class 2 homeobox associating factor 1)

Set: CRCGN011_HEPG2_24H:M16
n-(4-ethoxyphenyl)urea 2.66 um perturbation at 24 h in HEPG2 (Carcinogenome)
